Organism: Homo sapiens
Source: Enrichr library LINCS L1000 Chem Pert
Set type: genes differentially expressed after treatment with a drug or compound
Resource: https://clue.io/

Up-regulated or higher (20):
ACOX1, ADD3, ANKRA2, APEH, ATXN2L, CCND2, CTNNAL1, DDB1, INPP5B, KCNK15, KDM4A, LILRB3, MVB12B, PATJ, PTMA, SIGLEC8, SPICE1, TAF1A, TAPBPL, TRPM3

Down-regulated or lower (20):
- ALDH4A1 (aldehyde dehydrogenase 4 family member A1)
- AUP1 (AUP1 lipid droplet regulating VLDL assembly factor)
- BMP7 (bone morphogenetic protein 7)
- CD55 (CD55 molecule (Cromer blood group))
- CSTF1 (cleavage stimulation factor subunit 1)
- CXCR4 (C-X-C motif chemokine receptor 4)
- DEPDC5 (DEP domain containing 5, GATOR1 subcomplex subunit)
- DPM3 (dolichyl-phosphate mannosyltransferase subunit 3, regulatory)
- FAM222B (family with sequence similarity 222 member B)
- IDH2 (isocitrate dehydrogenase (NADP(+)) 2)
- KHDC4 (KH domain containing 4, pre-mRNA splicing factor)
- LMF2 (lipase maturation factor 2)
- MTCL1 (microtubule crosslinking factor 1)
- MYDGF (myeloid derived growth factor)
- PIN1 (peptidylprolyl cis/trans isomerase, NIMA-interacting 1)
- PPID (peptidylprolyl isomerase D)
- PPP1R7 (protein phosphatase 1 regulatory subunit 7)
- RXYLT1 (ribitol xylosyltransferase 1)
- SENP6 (SUMO specific peptidase 6)
- TSEN2 (tRNA splicing endonuclease subunit 2)

Set: CPC017 NPC 24H-chlormethiazole hydrochloride-10.0
